Set: CPC018 NPC 24H-o-1918-10.0
Species: Homo sapiens
Database: Enrichr library LINCS L1000 Chem Pert
Set type: genes differentially expressed after treatment with a drug or compound
Resource: https://clue.io/

Up-regulated or higher (42):
ARMCX6, ATF4, CASP10, CCR9, CEP85, DCAF8, DCUN1D4, EPM2AIP1, EPN1, EPS8, FAM149B1, HFE, ITCH, ITGA2B, LILRB3, NFX1, NPBWR2, OPLAH, PAF1, PMP22, POLR1HASP, RAB3GAP2, SGCB, SNX13, TFDP1,
TSEN2, ZNF783, ZNF787, ZNF79, ZNF839, ZNF84, ZNF93, ZNHIT1, ZNHIT2, ZNHIT3, ZNHIT6, ZNRF4, ZP2, ZPBP, ZRSR2, ZSCAN12, ZYX

Down-regulated or lower (65):
ADRA1A, AKAP13, ALDH9A1, ALDOA, AMT, AMZ2, ASXL2, ATG4A, BBS4, BCLAF1, BIRC3, BRD3OS, BTF3P11, CAPZA2, CD320, CD81, CDKL3, CLEC1B, CREBL2, CYLD, CYP2E1, CYP4A11, DCAF6, DNAI2, ETS1,
FOXO3, GAPDH, GINS3, GNL3L, H2BC8, HADHA, HMOX1, IGHMBP2, IL16, ITGA8, ITGB4, ITSN2, JAG2, JMJD7, KAZN, KLHL9, LDAH, MAP2K2, MEAK7, MTMR1, MVB12B, MYCBP2, NCKAP1, NCR3, NHLRC2,
NR2E3, NUDT21, PHKA1, PLXNB2, PRPF4, PVR, RAB11B, RELB, SLC27A3, SNX7, TBC1D1, TMT1A, USP15, XK, ZKSCAN5
